# Econazole_CHP-212

Organism: Homo sapiens
Source: Harmonizome dataset Tahoe Therapeutics Tahoe 100M Perturbation Atlas
Set type: drug perturbation
Association: gene-drug perturbation associations by differential expression of gene following drug perturbation
Measurement: gene expression by RNA-seq

Econazole perturbation in CHP-212 cell line (Tahoe Therapeutics)

Increased expression (100):
IGF2, AKAP12, FAM13A, HELZ, RBPJ, NDRG1, MEF2A, ERRFI1, UBR5, FNBP1, DDIT4, HSP90AB1, NPEPPS, WDR45B, FNDC3B, NFAT5, CDH10, MXI1, ZNF292, KMT2E, KMT2C, PPP2R2A, SSBP3, REV3L, P4HA1,
SPAG9, NEK7, TOB1, FHIP1A, DST, UBA6, NAMPT, LIMCH1, SPTBN1, SOX9, RNF145, AFDN, CEMIP, CCNY, TLK2, ZNF148, PFKFB4, ZMIZ1, MAP1B, PABPC1, CADM1, ACSL3, KDM3A, WAC, SUCO,
TOP2B, AKT3, TRIO, NGLY1, CTDSPL2, MAP3K2, CASC3, DDX42, NUP58, C1orf21, HILPDA, SSBP2, SET, BHLHE40, SETD5, MLLT10, SREBF2, SOS1, SCD, QKI, PPP1CB, LAMC1, XPO1, HOOK2, RNMT,
RTN4, EGLN1, AOPEP, ESYT2, COL3A1, PPM1D, FBXO42, SBF2, HNRNPDL, CALU, RIOK3, YWHAG, FOXO3, ENO1, RAB8B, DTNA, GOLGA4, PIAS1, CHD1, RLF, RPS6KC1, PIAS2, TMEM123, CDON, ANKRD28

Decreased expression (100):
DDX1 VCL GAPDH ACTG1 ZSWIM6 RPL23 LSAMP RPLP1 TLE4 RPL35A VMP1 NRG1 VIM RPL34 RPL38 PTMA PTPRD BCAS3 EGR1 RPS6 EIF1 HSP90AA1 TMSB10 RPL19 BPTF
TPT1 SYT1 HSP90B1 HSPA5 RPS24 RPL37A RPL31 FMN1 THSD4 N4BP2L2 RPS23 NALF1 LPIN1 RPLP0 TPM1 RPS19 RPL27 ZBTB20 GLCCI1 RPS12 PRKCA TBX2 HNRNPH1 SMYD3 DPH6
RNF213 TPM4 PARP14 SLIT2 INTS6 KLHL13 ANKS1B GREM2 RPL7 MCL1 CPED1 PCDH9 UNC5C FTL RPS11 ZNF609 LOC112694756 RPL9 SLC38A2 H3-3B HNRNPA2B1 COL1A1 MBD5 UBAP2 IMMP2L
RPL30 POTEF CHD9 RPL32 LPP RBMS3 STAT1 KCNT2 TRIB2 ANTXR1 RIGI S100A9 PDLIM5 DDX5 RAD51B RPS20 RPS17 ASH1L RPL12 RPL7A TPST1 GMDS RPL36 PCNX4 AEBP2
